Organism: Homo sapiens
Source: Enrichr library LINCS L1000 Chem Pert
Set type: genes differentially expressed after treatment with a drug or compound
Resource: https://clue.io/

Up-regulated or higher (19):
- ATP6V0A1 (ATPase H+ transporting V0 subunit a1)
- ATP6V0C (ATPase H+ transporting V0 subunit c)
- ATP6V0E1 (ATPase H+ transporting V0 subunit e1)
- CTNNAL1 (catenin alpha like 1)
- DECR2 (2,4-dienoyl-CoA reductase 2)
- DTNA (dystrobrevin alpha)
- FBLN2 (fibulin 2)
- G6PC2 (glucose-6-phosphatase catalytic subunit 2)
- GABRA6 (gamma-aminobutyric acid type A receptor subunit alpha6)
- HAVCR1 (hepatitis A virus cellular receptor 1)
- IMPG1 (interphotoreceptor matrix proteoglycan 1)
- KAT8 (lysine acetyltransferase 8)
- KCNQ2 (potassium voltage-gated channel subfamily Q member 2)
- KDM4A (lysine demethylase 4A)
- KERA (keratocan)
- NRXN2 (neurexin 2)
- PPP2R5B (protein phosphatase 2 regulatory subunit B'beta)
- PRCP (prolylcarboxypeptidase)
- ULK2 (unc-51 like autophagy activating kinase 2)

Down-regulated or lower (32):
ST3GAL6, IGFBP2, DR1, SKIC2, DPYD, LAMB4, APC2, CENPM, RARB, DLEC1, ITGB3, ARRB2, ESS2, CYTH1, STIMATE, TSEN2, DSCR4, CCHCR1, RAB27A, EYA2, PDIA6, ADRB3, SLC25A13, PNLIPRP2, NR2F6,
BCR, ANK2, CRY2, RETREG2, PMPCA, APC, RAI14

Gene set: CPC012 ASC 24H-mls-0091944.0001-10.0
